Organism: Homo sapiens
Source: Harmonizome dataset Tahoe Therapeutics Tahoe 100M Perturbation Atlas
Set type: drug perturbation
Association: gene-drug perturbation associations by differential expression of gene following drug perturbation
Measurement: gene expression by RNA-seq

Increased expression (100):
- MYH9 (myosin heavy chain 9)
- ATP13A3 (ATPase 13A3)
- NAMPT (nicotinamide phosphoribosyltransferase)
- TNIP1 (TNFAIP3 interacting protein 1)
- PLEC (plectin)
- SOD2 (superoxide dismutase 2)
- HSPA5 (heat shock protein family A (Hsp70) member 5)
- FTH1 (ferritin heavy chain 1)
- HSP90AB1 (heat shock protein 90 alpha family class B member 1)
- CXCL8 (C-X-C motif chemokine ligand 8)
- POSTN (periostin)
- ARRDC3 (arrestin domain containing 3)
- NPM1 (nucleophosmin 1)
- RPL3 (ribosomal protein L3)
- HNRNPA1 (heterogeneous nuclear ribonucleoprotein A1)
- FLNA (filamin A)
- VEGFA (vascular endothelial growth factor A)
- YBX1 (Y-box binding protein 1)
- HILPDA (hypoxia inducible lipid droplet associated)
- PPP1R15A (protein phosphatase 1 regulatory subunit 15A)
- EEF1A1 (eukaryotic translation elongation factor 1 alpha 1)
- SQLE (squalene epoxidase)
- KMT2E (lysine methyltransferase 2E (inactive))
- SMAD3 (SMAD family member 3)
- NFE2L1 (NFE2 like bZIP transcription factor 1)
- FXR1 (FMR1 autosomal homolog 1)
- USP3 (ubiquitin specific peptidase 3)
- H1-4 (H1.4 linker histone, cluster member)
- CSF1 (colony stimulating factor 1)
- LOC112694756 (uncharaterized LOC112694756)
- EEF1G (eukaryotic translation elongation factor 1 gamma)
- RAD21 (RAD21 cohesin complex component)
- CADM1 (cell adhesion molecule 1)
- HIPK2 (homeodomain interacting protein kinase 2)
- YWHAQ (tyrosine 3-monooxygenase/tryptophan 5-monooxygenase activation protein theta)
- MT1X (metallothionein 1X)
- FOXJ3 (forkhead box J3)
- RPL17-C18orf32 (RPL17-C18orf32 readthrough)
- UBA6 (ubiquitin like modifier activating enzyme 6)
- ANGPTL4 (angiopoietin like 4)
- SRRM2 (serine/arginine repetitive matrix 2)
- TPM2 (tropomyosin 2)
- RPS15A (ribosomal protein S15a)
- ADAM17 (ADAM metallopeptidase domain 17)
- TFG (trafficking from ER to golgi regulator)
- RPSA (ribosomal protein SA)
- SEPTIN9 (septin 9)
- KHDRBS3 (KH RNA binding domain containing, signal transduction associated 3)
- HIVEP2 (HIVEP zinc finger 2)
- RPL13A (ribosomal protein L13a)
- ZNF292 (zinc finger protein 292)
- HYOU1 (hypoxia up-regulated 1)
- ADAM9 (ADAM metallopeptidase domain 9)
- ACSL3 (acyl-CoA synthetase long chain family member 3)
- RPL19 (ribosomal protein L19)
- RNASE1 (ribonuclease A family member 1, pancreatic)
- RPL4 (ribosomal protein L4)
- RCN1 (reticulocalbin 1)
- MSMO1 (methylsterol monooxygenase 1)
- HNRNPA2B1 (heterogeneous nuclear ribonucleoprotein A2/B1)
- DRAP1 (DR1 associated protein 1)
- UGCG (UDP-glucose ceramide glucosyltransferase)
- ITGA2 (integrin subunit alpha 2)
- PKM (pyruvate kinase M1/2)
- MIER1 (MIER1 transcriptional regulator)
- SLC20A1 (solute carrier family 20 member 1)
- APP (amyloid beta precursor protein)
- RNF145 (ring finger protein 145)
- RBM33 (RNA binding motif protein 33)
- IL1B (interleukin 1 beta)
- COL12A1 (collagen type XII alpha 1 chain)
- EEF2 (eukaryotic translation elongation factor 2)
- RIPK4 (receptor interacting serine/threonine kinase 4)
- RPS2 (ribosomal protein S2)
- SF3A1 (splicing factor 3a subunit 1)
- DENND4C (DENN domain containing 4C)
- PER1 (period circadian regulator 1)
- TCP1 (t-complex 1)
- CNOT12 (CCR4-NOT transcription complex subunit 12)
- H1-2 (H1.2 linker histone, cluster member)
- MYL6 (myosin light chain 6)
- PPP2R1A (protein phosphatase 2 scaffold subunit Aalpha)
- TPM3 (tropomyosin 3)
- ELOVL5 (ELOVL fatty acid elongase 5)
- ICAM1 (intercellular adhesion molecule 1)
- FBXO7 (F-box protein 7)
- NUP58 (nucleoporin 58)
- NACA (nascent polypeptide associated complex subunit alpha)
- HMGCS1 (3-hydroxy-3-methylglutaryl-CoA synthase 1)
- SCD (stearoyl-CoA desaturase)
- FDFT1 (farnesyl-diphosphate farnesyltransferase 1)
- IFIT2 (interferon induced protein with tetratricopeptide repeats 2)
- DAB2 (DAB adaptor protein 2)
- FOSL1 (FOS like 1, AP-1 transcription factor subunit)
- CTNNB1 (catenin beta 1)
- RPS12 (ribosomal protein S12)
- BNIP3 (BCL2 interacting protein 3)
- MYO1B (myosin IB)
- KLF10 (KLF transcription factor 10)
- ZMIZ1 (zinc finger MIZ-type containing 1)

Decreased expression (100):
IGFBP3, COL1A1, VIM, NDRG1, TIMP3, PLOD2, COL1A2, TGFBI, EXT1, TPM4, GAPDH, PSD3, ZBTB20, FN1, GBE1, NKAIN3, FBN1, SERPINE1, LOX, LOXL2, IER3, F3, VCAN, SPARC, SPOCK1,
GLIS3, CDH13, TFPI, HLA-B, LIMS1, TRPS1, VCL, TMEM158, ADAMTS6, STC1, KCNMA1, LRRFIP1, GOLGB1, ACTG1, LPP, CD44, MAP1B, DPYD, TMSB10, HSP90B1, TPT1, ASAP1, FOXP1, PDE3A, DST,
RUNX1, SERPINE2, SEMA5A, COL5A1, RBMS3, CUX1, TM4SF1, NAV1, CALU, CAVIN1, CALD1, RPL35A, MAML2, CNTN5, ZFPM2, CLMP, LTBP1, PTPRG, INHBA, VDAC1, RRBP1, S100A9, ANKHD1, P4HA2, PRELID2,
TRIO, DCBLD2, MTDH, EGFR, EGR1, ASPH, PDE10A, UBE2E2, RABGEF1, SLC24A3, EHD2, IFI6, MAP4, YWHAZ, SP100, ATXN1, MAGI2, MARCKS, SPDYA, OSMR, PTK2, HM13, CANX, ZEB1, ALCAM

Set: Lopinavir_HS-578T
Lopinavir perturbation in HS-578T cell line (Tahoe Therapeutics)
